Silenced gene: MTFR1L
Species: Homo sapiens
Database: CM4AI KOLF21J CRISPRi Gene Perturbation Atlas, Harmonizome

Up-regulated genes (252):
ABCA9 ACTA1 ACTR3C ADAR ADCY9 ADGB ADIRF AIFM3 AKR7A3 ANKRD2 ANPEP AQP1 AQP8 ARGFX ARHGEF15 ARL14EPL ART4 B3GNT9 BARX1 C1orf198 C1QTNF9B C2orf76 C3orf80 C6orf118 CA1
CAMK1D CATSPERH CBX6 CCDC185 CCDC82 CD244 CDCP2 CDH17 CDHR5 CEACAM21 CES2 CFAP73 CHI3L2 CHMP1A CHRFAM7A CLDN5 CLEC4A CLIC5 CLIP4 CNKSR1 CPHXL CSF1R CTRB1 CUBN CYP4A22
DCLK2 DDIAS DDX4 DGCR6 DGKH DLG2 DNAAF1 DNAAF5 DNAAF8 DNAJB13 DUSP29 EBLN1 EIF2S3B ELP3 EMD ENKUR EOMES ETV3L FBXL6 FCMR FCN3 FOXN4 GABRA1 GALR2 GBP4
GBX2 GHRH GK3 GOLGA8R GPAT4 GPR21 GPR75 GRM6 GSTA1 H2BW2 HBA2 HES3 HMOX2 HNF1A HNF4A HNRNPA1L3 HNRNPUL1 IDI2 IFITM5 IL18R1 IRAG2 ISLR2 ITGA8 KATNBL1 KCND1
KCND3 KCNE1 KCNK4 KCNK7 KDM5A KLHL41 KRT86 LGALS7B LIMS3 LOC114841035 LOC124904542 LRRC38 LY6G6C LYNX1 MAGEC3 MAGED4 MAP3K7 MCFD2 MKRN2OS MPG MROH5 MSC MSLN MSMP MTFR2
MUC6 MYCT1 MYLK2 MYOZ3 NCBP1 NFILZ NMBR NPY5R NRGN NUDT18 NYX OAZ3 OCSTAMP OR2J2 OR51Q1 OR5H2 OTOS OXSM P2RX1 P2RX6 P2RY13 PAX6 PAX7 PCDHA12 PCDHB9
PENK PGLYRP4 PIGC PKD2L1 PLAAT3 PLCXD1 PPARG PPM1M PPP1R3G PRELP PRG4 PROB1 PRPH PRR3 PRR35 PRSS22 PRSS53 PSG1 PSKH2 PTDSS1 PTGDR REP15 RGS8 RHAG RHPN2
RNF138 RNF20 ROPN1B RTN4RL1 SCG2 SCN10A SERP1 SH2D6 SH3GLB1 SHE SHISA7 SIAH3 SIDT1 SIM1 SIRPB1 SIRPG SKOR1 SLA2 SLC16A8 SLC17A6 SLC22A13 SLC23A3 SLC2A5 SLC30A10 SLC39A12
SLC5A4 SLCO1B1 SMPD3 SPACA5 ST6GALNAC2 STRN4 SYNE3 SYNPO TAS2R43 TBC1D28 TBPL2 TCERG1L TCHH TEX13B THBD TMCO2 TMEFF2 TMEM132C TMEM132D TMEM229A TMEM272 TMEM70 TMEM86A TPPP TRAM2
TRERF1 TRIM34 TRIM77 TSNARE1 TSPAN1 TSPAN3 TSSK6 TTC16 TTLL2 TTLL9 TXLNG TXNDC15 UPK2 USB1 USP18 VCF1 VSIR WDR6 WEE2 WFDC9 YOD1 YWHAZ ZCCHC12 ZDHHC1 ZNF703
ZNF736 ZNF837
